Organism: Homo sapiens
Source: Harmonizome dataset DeepCoverMOA Drug Mechanisms of Action
Set type: drug perturbation
Association: gene-small molecule associations by differential expression of gene following small molecule perturbation
Measurement: protein expression by mass spectrometry

High expression (98):
ADCY10, BCL2L12, ZC3H12C, RETREG1, SAMTOR, WWC3, MYO7B, ABCA13, CCDC150, CAMTA1, KMT2B, TTLL4, ERI3, AURKAIP1, PISD, ARAP2, ARL16, ANKRD22, TRMT13, STX1A, EMC10, IL10RB, BCORL1, PCLO, HAUS7,
PTPN18, GABPB1, CEP63, CMTM4, DCLK2, TMEM222, ZSCAN26, ETV5, GATD1, SGTB, AKAP6, ZNF524, SLC41A3, ANP32A, WTAP, HIF1A, ELAPOR2, IL13RA1, TMEM183BP, AGRN, MBLAC2, NSUN3, YAE1, CPLANE1, TRMO,
ERAP1, LRP4, CALU, POFUT4, HS6ST1, SNAPIN, ACVR1B, MAN2A2, FMNL1, TSR2, NPHP4, NIN, TMPPE, MED28, MACIR, VPS41, TFAP4, TBC1D31, CDS1, STARD3, PPHLN1, CES2, PMS2, ZNF57, FAM89A,
SET, SARDH, RGN, ADM, IGF1R, HPCAL4, ACD, FUBP1, PTPRU, PEX5, KDM8, MROH6, CDC34, LARP6, AGFG2, XTBD1, PFKFB3, RAB30, TNIP2, SLC35A4, MUC16, HAPSTR1, PRKCSH

Low expression (99):
- KLHL23 (kelch like family member 23)
- RAB36 (RAB36, member RAS oncogene family)
- CNTRL (centriolin)
- FHOD3 (formin homology 2 domain containing 3)
- RASSF3 (Ras association domain family member 3)
- SNX33 (sorting nexin 33)
- LSM5 (LSM5 homolog, U6 small nuclear RNA and mRNA degradation associated)
- ASAP3 (ArfGAP with SH3 domain, ankyrin repeat and PH domain 3)
- ZCCHC24 (zinc finger CCHC-type containing 24)
- ALG12 (ALG12 alpha-1,6-mannosyltransferase)
- ZNF567 (zinc finger protein 567)
- IGFBP2 (insulin like growth factor binding protein 2)
- DNAH1 (dynein axonemal heavy chain 1)
- SHC4 (SHC adaptor protein 4)
- LRRFIP1 (LRR binding FLII interacting protein 1)
- C4orf33 (chromosome 4 open reading frame 33)
- GPR180 (G protein-coupled receptor 180)
- FN1 (fibronectin 1)
- NDFIP1 (Nedd4 family interacting protein 1)
- KIAA1210 (KIAA1210)
- PTPN21 (protein tyrosine phosphatase non-receptor type 21)
- TMEM38B (transmembrane protein 38B)
- HRH1 (histamine receptor H1)
- LCMT2 (leucine carboxyl methyltransferase 2)
- PDGFRL (platelet derived growth factor receptor like)
- EPB41L4B (erythrocyte membrane protein band 4.1 like 4B)
- CCDC73 (coiled-coil domain containing 73)
- FGGY (FGGY carbohydrate kinase domain containing)
- PALB2 (partner and localizer of BRCA2)
- BBS4 (Bardet-Biedl syndrome 4)
- PJA1 (praja ring finger ubiquitin ligase 1)
- TMSB10 (thymosin beta 10)
- NAGA (alpha-N-acetylgalactosaminidase)
- ACTB (actin beta)
- NPHP3 (nephrocystin 3)
- MEX3C (mex-3 RNA binding family member C)
- TPM1 (tropomyosin 1)
- GALNT14 (polypeptide N-acetylgalactosaminyltransferase 14)
- MTFMT (mitochondrial methionyl-tRNA formyltransferase)
- ADIRF (adipogenesis regulatory factor)
- NOL3 (nucleolar protein 3)
- WDR25 (WD repeat domain 25)
- RAD52 (RAD52 DNA repair protein)
- TK2 (thymidine kinase 2)
- EEF1A1 (eukaryotic translation elongation factor 1 alpha 1)
- FGFBP1 (fibroblast growth factor binding protein 1)
- ACTR3B (actin related protein 3B)
- MYZAP (myocardial zonula adherens protein)
- DNAJC6 (DnaJ heat shock protein family (Hsp40) member C6)
- TIMM8A (translocase of inner mitochondrial membrane 8A)
- TSPYL2 (TSPY like 2)
- MISP3 (MISP family member 3)
- MARCHF6 (membrane associated ring-CH-type finger 6)
- MOSPD1 (motile sperm domain containing 1)
- PRR36 (proline rich 36)
- MRPS21 (mitochondrial ribosomal protein S21)
- MIMS2 (mitochondrial inner membrane structural 2)
- SLC38A12 (solute carrier family 38 member 12)
- H2BC26 (H2B clustered histone 26)
- PPP2R5C (protein phosphatase 2 regulatory subunit B'gamma)
- MFGE8 (milk fat globule EGF and factor V/VIII domain containing)
- ATG4D (autophagy related 4D cysteine peptidase)
- CINP (cyclin dependent kinase 2 interacting protein)
- ARID5B (AT-rich interaction domain 5B)
- B3GNT3 (UDP-GlcNAc:betaGal beta-1,3-N-acetylglucosaminyltransferase 3)
- SLC38A9 (solute carrier family 38 member 9)
- EEPD1 (endonuclease/exonuclease/phosphatase family domain containing 1)
- ZNF823 (zinc finger protein 823)
- C6orf141 (chromosome 6 open reading frame 141)
- SLC26A6 (solute carrier family 26 member 6)
- EEF1AKMT2 (EEF1A lysine methyltransferase 2)
- CLN8 (CLN8 transmembrane ER and ERGIC protein)
- EPB41L5 (erythrocyte membrane protein band 4.1 like 5)
- APOE (apolipoprotein E)
- HEXIM2 (HEXIM P-TEFb complex subunit 2)
- DPYSL2 (dihydropyrimidinase like 2)
- SS18 (SS18 subunit of BAF chromatin remodeling complex)
- ZNF394 (zinc finger protein 394)
- ALK (ALK receptor tyrosine kinase)
- COMTD1 (catechol-O-methyltransferase domain containing 1)
- MRPL12 (mitochondrial ribosomal protein L12)
- KLK6 (kallikrein related peptidase 6)
- YPEL5 (yippee like 5)
- SLC39A7 (solute carrier family 39 member 7)
- USP18 (ubiquitin specific peptidase 18)
- TIMM13 (translocase of inner mitochondrial membrane 13)
- HBA1 (hemoglobin subunit alpha 1)
- TNK2 (tyrosine kinase non receptor 2)
- POLR2M (RNA polymerase II subunit M)
- SOX6 (SRY-box transcription factor 6)
- EIF3C (eukaryotic translation initiation factor 3 subunit C)
- PIK3C2B (phosphatidylinositol-4-phosphate 3-kinase catalytic subunit type 2 beta)
- TGFB1I1 (transforming growth factor beta 1 induced transcript 1)
- TMEM260 (transmembrane protein 260)
- ATE1 (arginyltransferase 1)
- MSMO1 (methylsterol monooxygenase 1)
- C15orf61 (chromosome 15 open reading frame 61)
- ADPRHL1 (ADP-ribosylhydrolase like 1)
- CXCL16 (C-X-C motif chemokine ligand 16)

Gene set: SKF 89976A
Link: https://pubchem.ncbi.nlm.nih.gov/compound/92409
